# CPC014 MCF7 6H-bl-076-10.0

Organism: Homo sapiens
Source: Enrichr library LINCS L1000 Chem Pert
Set type: genes differentially expressed after treatment with a drug or compound
Resource: https://clue.io/

Up-regulated or higher (8):
ARID4B, ITIH4, MSX1, FSD1, AKR1A1, COPZ1, PPP1R14B, KIF20A

Down-regulated or lower (8):
- EXOSC5 (exosome component 5)
- UBE3C (ubiquitin protein ligase E3C)
- ELAVL4 (ELAV like RNA binding protein 4)
- DHRS2 (dehydrogenase/reductase 2)
- IGF2R (insulin like growth factor 2 receptor)
- UGDH (UDP-glucose 6-dehydrogenase)
- HLA-DRA (major histocompatibility complex, class II, DR alpha)
- ESRRA (estrogen related receptor alpha)
